Organism: Homo sapiens
Source: Harmonizome dataset CMAP Signatures of Differentially Expressed Genes for Small Molecules
Set type: small molecule perturbation
Association: gene-small molecule associations by differential expression of gene following small molecule perturbation
Measurement: gene expression by microarray

Increased expression (99):
CEL, TSC22D3, PLK3, GADD45A, IRS2, CD55, ATF3, BTG1, IL21R, EPHA2, TES, RAB32, LDB3, SERPINB5, VLDLR, TNFRSF11B, CEBPG, GPR87, ANKRA2, BLNK, SH3TC1, ZNF384, NHLH2, BHLHE40, ABCA12,
ANXA1, DDIT4, RASGRP1, TAP1, MT1F, RGS20, MDM2, S100P, GRB10, FOSL1, DDIT3, INPP1, KLF4, CCNG2, GLS, XPC, HDAC5, DIO2, GADD45B, CHAC1, CDKN1A, PLAU, AREG, NAV2, STOM,
ETS2, NUPR1, CREM, SESN1, DUSP4, TNFRSF10B, ID3, CDC42EP3, PLD1, KLHL24, DUSP10, INHBE, SLC7A11, SERPINF1, ETV5, JUND, MARS1, DDB2, LPIN1, RNF19B, HMGCS1, VEGFA, ASNS, BBC3, TENT5A,
ICA1, GTPBP2, PHLDA3, SIRT5, EPAS1, DUSP6, INSIG1, PMAIP1, ACTA2, SNAI2, KLF6, NEAT1, MAFF, N4BP2L2, CLDN1, PIDD1, NFIL3, LIF, ZNF549, FAS, OVGP1, PVT1, NR3C1, DRAM1

Decreased expression (99):
- ADCY6 (adenylate cyclase 6)
- AHDC1 (AT-hook DNA binding motif containing 1)
- AKAP12 (A-kinase anchoring protein 12)
- ARHGAP11A (Rho GTPase activating protein 11A)
- ARMC6 (armadillo repeat containing 6)
- ASAP1-IT1 (ASAP1 intronic transcript 1)
- ATAD5 (ATPase family AAA domain containing 5)
- BCL11B (BCL11 transcription factor B)
- BDH1 (3-hydroxybutyrate dehydrogenase 1)
- BLM (BLM RecQ like helicase)
- BMP4 (bone morphogenetic protein 4)
- BRINP3 (BMP/retinoic acid inducible neural specific 3)
- BUB1B (BUB1 mitotic checkpoint serine/threonine kinase B)
- CBX8 (chromobox 8)
- CCNE1 (cyclin E1)
- CCNE2 (cyclin E2)
- CCNF (cyclin F)
- CCNO (cyclin O)
- CDCA3 (cell division cycle associated 3)
- CDCA8 (cell division cycle associated 8)
- CDKN2C (cyclin dependent kinase inhibitor 2C)
- CENPE (centromere protein E)
- CRYBG1 (crystallin beta-gamma domain containing 1)
- CYP1A1 (cytochrome P450 family 1 subfamily A member 1)
- DEAF1 (DEAF1 transcription factor)
- DNMT3B (DNA methyltransferase 3 beta)
- DTL (denticleless E3 ubiquitin protein ligase adapter)
- DUSP2 (dual specificity phosphatase 2)
- DYRK3 (dual specificity tyrosine phosphorylation regulated kinase 3)
- E2F8 (E2F transcription factor 8)
- EFHD2 (EF-hand domain family member D2)
- ENO2 (enolase 2)
- ERCC6L (ERCC excision repair 6 like DNA helicase)
- ESPL1 (extra spindle pole bodies like 1, separase)
- FAAH (fatty acid amide hydrolase)
- FAAP24 (FA core complex associated protein 24)
- FBXL6 (F-box and leucine rich repeat protein 6)
- FBXO5 (F-box protein 5)
- FHOD1 (formin homology 2 domain containing 1)
- FLT4 (fms related receptor tyrosine kinase 4)
- GHR (growth hormone receptor)
- GPR19 (G protein-coupled receptor 19)
- GRWD1 (glutamate rich WD repeat containing 1)
- H4C4 (H4 clustered histone 4)
- HPN (hepsin)
- HSPA1L (heat shock protein family A (Hsp70) member 1 like)
- HSPA2 (heat shock protein family A (Hsp70) member 2)
- IFT140 (intraflagellar transport 140)
- IL17RA (interleukin 17 receptor A)
- INF2 (inverted formin 2)
- IRX5 (iroquois homeobox 5)
- KCNMB4 (potassium calcium-activated channel subfamily M regulatory beta subunit 4)
- KIF11 (kinesin family member 11)
- KIF14 (kinesin family member 14)
- KIF18A (kinesin family member 18A)
- KIF20A (kinesin family member 20A)
- KIF23 (kinesin family member 23)
- LHX6 (LIM homeobox 6)
- LOC730101 (uncharacterized LOC730101)
- LRRC20 (leucine rich repeat containing 20)
- LRRC61 (leucine rich repeat containing 61)
- MCM10 (minichromosome maintenance 10 replication initiation factor)
- MRPS18C (mitochondrial ribosomal protein S18C)
- MUM1
- MXD3 (MAX dimerization protein 3)
- NDC80 (NDC80 kinetochore complex component)
- NECTIN3 (nectin cell adhesion molecule 3)
- NEK11 (NIMA related kinase 11)
- NES (nestin)
- NKAIN1 (sodium/potassium transporting ATPase interacting 1)
- ORC1 (origin recognition complex subunit 1)
- PAQR4 (progestin and adipoQ receptor family member 4)
- PIM2 (Pim-2 proto-oncogene, serine/threonine kinase)
- PIMREG (PICALM interacting mitotic regulator)
- PLK1 (polo like kinase 1)
- POP1 (POP1 ribonuclease P/MRP subunit)
- PPT2 (palmitoyl-protein thioesterase 2)
- PRR15L (proline rich 15 like)
- PSRC1 (proline and serine rich coiled-coil 1)
- RBL1 (RB transcriptional corepressor like 1)
- RHPN1-AS1 (RHPN1 antisense RNA 1)
- SAXO6 (stabilizer of axonemal microtubules 6)
- SKI (SKI proto-oncogene)
- SLC20A2 (solute carrier family 20 member 2)
- SLC68A1 (solute carrier family 68 member 1)
- SUV39H2 (SUV39H2 histone lysine methyltransferase)
- TACC3 (transforming acidic coiled-coil containing protein 3)
- TIPIN (TIMELESS interacting protein)
- TRAF2 (TNF receptor associated factor 2)
- TRAF5 (TNF receptor associated factor 5)
- TRMT2A (tRNA methyltransferase 2A)
- TROAP (trophinin associated protein)
- TUBA3C (tubulin alpha 3c)
- UAP1L1 (UDP-N-acetylglucosamine pyrophosphorylase 1 like 1)
- USP27X (ubiquitin specific peptidase 27 X-linked)
- USP5 (ubiquitin specific peptidase 5)
- VASH2 (vasohibin 2)
- WDCP (WD repeat and coiled coil containing)
- ZDHHC11 (zDHHC palmitoyltransferase 11)

Gene set: pyrvinium-5439
